Fusidic acid_NCI-H1792
Homo sapiens, Harmonizome dataset Tahoe Therapeutics Tahoe 100M Perturbation Atlas

Fusidic acid perturbation in NCI-H1792 cell line (Tahoe Therapeutics)

Set type: drug perturbation
Association: gene-drug perturbation associations by differential expression of gene following drug perturbation
Measurement: gene expression by RNA-seq

Increased expression (100):
AKAP12, ITGA2, ENO1, SMAD3, PLOD2, ASPH, ABTB2, FN1, MAP4K4, ITPR1, NAP1L1, PKM, HIVEP2, LOX, LHFPL2, PRELID2, NAV2, HSP90B1, DST, ANGPTL4, MT2A, HMGA2, LDHA, LOXL2, IFI44L,
HNRNPA2B1, MACF1, ARHGAP5, MYH9, KCNMA1, HIPK2, LAMC1, EXT1, GFPT2, HSPA5, GBE1, BIRC3, SEPTIN9, CD44, PMEPA1, GRB10, DCBLD2, ADD3, FAM13A, WWTR1, FAM20C, PARP14, ADAMTS14, SERPINE1, CALR,
COL7A1, SLC6A6, SOD2, SQSTM1, NTN4, MYO10, ALCAM, DYNC1H1, HNRNPA1, EIF2AK2, APP, WLS, NHS, MAGI2, ANKRD36, LRMDA, OS9, EZR, ANTXR2, IRAK2, ITGB1, PPFIBP1, DIP2C, ADM, HAS2,
MYC, APLP2, ZNF638, CAMK1D, GPAT3, FTL, SPTBN1, ATXN1, ATP2B1, SAMD9, RNF213, NFE2L1, GALNT1, INTS6, TMSB4X, TPST1, SLC5A3, RPS3, NGLY1, SFTPA2, ELL2, YWHAZ, RPL4, CTNNA1, PPP1R15A

Decreased expression (100):
- IGFBP3 (insulin like growth factor binding protein 3)
- CXCL8 (C-X-C motif chemokine ligand 8)
- OSMR (oncostatin M receptor)
- P4HB (prolyl 4-hydroxylase subunit beta)
- GOLGA4 (golgin A4)
- GAPDH (glyceraldehyde-3-phosphate dehydrogenase)
- USP34 (ubiquitin specific peptidase 34)
- DPYD (dihydropyrimidine dehydrogenase)
- CD55 (CD55 molecule (Cromer blood group))
- CSGALNACT1 (chondroitin sulfate N-acetylgalactosaminyltransferase 1)
- ZMYND8 (zinc finger MYND-type containing 8)
- RAB1A (RAB1A, member RAS oncogene family)
- EGR1 (early growth response 1)
- SRGAP1 (SLIT-ROBO Rho GTPase activating protein 1)
- TMEM165 (transmembrane protein 165)
- PTPN12 (protein tyrosine phosphatase non-receptor type 12)
- VRK2 (VRK serine/threonine kinase 2)
- NAMPT (nicotinamide phosphoribosyltransferase)
- PTGS2 (prostaglandin-endoperoxide synthase 2)
- RBM39 (RNA binding motif protein 39)
- TMSB10 (thymosin beta 10)
- RBMS3 (RNA binding motif single stranded interacting protein 3)
- MON2 (MON2 regulator of endosome-to-Golgi trafficking)
- NRG1 (neuregulin 1)
- RABGEF1 (RAB guanine nucleotide exchange factor 1)
- KDM2A (lysine demethylase 2A)
- RAP1B (RAP1B, member of RAS oncogene family)
- ZBTB20 (zinc finger and BTB domain containing 20)
- PID1 (phosphotyrosine interaction domain containing 1)
- SEC31A (SEC31 homolog A, COPII component)
- MBD5 (methyl-CpG binding domain protein 5)
- RICTOR (RPTOR independent companion of MTOR complex 2)
- GNB1 (G protein subunit beta 1)
- ATG7 (autophagy related 7)
- MSRB3 (methionine sulfoxide reductase B3)
- MAP3K5 (mitogen-activated protein kinase kinase kinase 5)
- SOS2 (SOS Ras/Rho guanine nucleotide exchange factor 2)
- DENND4A (DENN domain containing 4A)
- FRMD4A (FERM domain containing 4A)
- DNER (delta/notch like EGF repeat containing)
- ANKRD17 (ankyrin repeat domain 17)
- NPC1 (NPC intracellular cholesterol transporter 1)
- ABCA6 (ATP binding cassette subfamily A member 6)
- ZNF609 (zinc finger protein 609)
- IQGAP1 (IQ motif containing GTPase activating protein 1)
- ZCCHC7 (zinc finger CCHC-type containing 7)
- AKAP9 (A-kinase anchoring protein 9)
- SETD5 (SET domain containing 5)
- BIRC6 (baculoviral IAP repeat containing 6)
- CDH13 (cadherin 13)
- BLZF1 (basic leucine zipper nuclear factor 1)
- HERC4 (HECT and RLD domain containing E3 ubiquitin protein ligase 4)
- ANK3 (ankyrin 3)
- TRPC4AP (transient receptor potential cation channel subfamily C member 4 associated protein)
- RALA (RAS like proto-oncogene A)
- NF1 (neurofibromin 1)
- HMGCS1 (3-hydroxy-3-methylglutaryl-CoA synthase 1)
- RAB5A (RAB5A, member RAS oncogene family)
- CALU (calumenin)
- SBF2 (SET binding factor 2)
- SREBF2 (sterol regulatory element binding transcription factor 2)
- COPA (coat protein complex I subunit alpha)
- NCOA7 (nuclear receptor coactivator 7)
- PDE4D (phosphodiesterase 4D)
- ETV6 (ETS variant transcription factor 6)
- STC1 (stanniocalcin 1)
- SERPINE2 (serpin family E member 2)
- FUT8 (fucosyltransferase 8)
- SRP54 (signal recognition particle 54)
- FNBP1 (formin binding protein 1)
- COG5 (component of oligomeric golgi complex 5)
- NAV3 (neuron navigator 3)
- CFDP1 (chromatin remodeling protein CFDP1)
- NUMB (NUMB endocytic adaptor protein)
- GPC6 (glypican 6)
- ASH1L (ASH1 like histone lysine methyltransferase)
- PTGIS (prostaglandin I2 synthase)
- SEC22A (SEC22 homolog A, vesicle trafficking protein)
- DDIT3 (DNA damage inducible transcript 3)
- ARIH1 (ariadne RBR E3 ubiquitin protein ligase 1)
- TFPI2 (tissue factor pathway inhibitor 2)
- SEC24D (SEC24 homolog D, COPII component)
- ARID4B (AT-rich interaction domain 4B)
- TAS2R14 (taste 2 receptor member 14)
- MORF4L2 (mortality factor 4 like 2)
- CYP1B1 (cytochrome P450 family 1 subfamily B member 1)
- ZFP91 (ZFP91 zinc finger protein, atypical E3 ubiquitin ligase)
- CNOT2 (CCR4-NOT transcription complex subunit 2)
- ARF4 (ARF GTPase 4)
- HM13 (histocompatibility minor 13)
- NFKBIZ (NFKB inhibitor zeta)
- PCNX1 (pecanex 1)
- PLCB1 (phospholipase C beta 1)
- GCC2 (GRIP and coiled-coil domain containing 2)
- ADAM28 (ADAM metallopeptidase domain 28)
- PCNX4 (pecanex 4)
- ARID3B (AT-rich interaction domain 3B)
- HDLBP (high density lipoprotein binding protein)
- GOSR1 (golgi SNAP receptor complex member 1)
- PHLDA1 (pleckstrin homology like domain family A member 1)
